Organism: Homo sapiens
Source: Harmonizome dataset DeepCoverMOA Drug Mechanisms of Action
Set type: drug perturbation
Association: gene-small molecule associations by differential expression of gene following small molecule perturbation
Measurement: protein expression by mass spectrometry

High expression (100):
- HSP90AB4P (heat shock protein 90 alpha family class B member 4, pseudogene)
- EBAG9 (estrogen receptor binding site associated antigen 9)
- MRPL50 (mitochondrial ribosomal protein L50)
- APOE (apolipoprotein E)
- DNAH1 (dynein axonemal heavy chain 1)
- S100A5 (S100 calcium binding protein A5)
- OASL (2'-5'-oligoadenylate synthetase like)
- KRT8 (keratin 8)
- CIAO2B (cytosolic iron-sulfur assembly component 2B)
- FAM241B (family with sequence similarity 241 member B)
- MED29 (mediator complex subunit 29)
- PCLO (piccolo presynaptic cytomatrix protein)
- ZNF428 (zinc finger protein 428)
- DZIP3 (DAZ interacting zinc finger protein 3)
- HSP90AB3P (heat shock protein 90 alpha family class B member 3, pseudogene)
- KRT222 (keratin 222)
- GCSH (glycine cleavage system protein H)
- GCA (grancalcin)
- UQCRH (ubiquinol-cytochrome c reductase hinge protein)
- FAM177A1 (family with sequence similarity 177 member A1)
- HACD1 (3-hydroxyacyl-CoA dehydratase 1)
- IMPACT (impact RWD domain protein)
- ANP32E (acidic nuclear phosphoprotein 32 family member E)
- ADI1 (acireductone dioxygenase 1)
- HGH1 (HGH1 cochaperone)
- COL18A1 (collagen type XVIII alpha 1 chain)
- FMNL1 (formin like 1)
- NFU1 (NFU1 iron-sulfur cluster scaffold)
- NUCB1 (nucleobindin 1)
- ADAM19 (ADAM metallopeptidase domain 19)
- LSM1 (LSM1 homolog, mRNA degradation associated)
- POLR1D (RNA polymerase I and III subunit D)
- BID (BH3 interacting domain death agonist)
- TPM1 (tropomyosin 1)
- HEMK2 (HemK methyltransferase 2, ETF1 glutamine and histone H4 lysine)
- CCDC150 (coiled-coil domain containing 150)
- AGAP2 (ArfGAP with GTPase domain, ankyrin repeat and PH domain 2)
- TPK1 (thiamin pyrophosphokinase 1)
- GUK1 (guanylate kinase 1)
- TSR2 (TSR2 ribosome maturation factor)
- SGTA (small glutamine rich tetratricopeptide repeat co-chaperone alpha)
- ATP5PF (ATP synthase peripheral stalk subunit F6)
- RNF185 (ring finger protein 185)
- PTMA (prothymosin alpha)
- VPS26C (VPS26 endosomal protein sorting factor C)
- PABPC1 (poly(A) binding protein cytoplasmic 1)
- COX6B1 (cytochrome c oxidase subunit 6B1)
- PTPRS (protein tyrosine phosphatase receptor type S)
- TBC1D8 (TBC1 domain family member 8)
- CASP4 (caspase 4)
- ARL2BP (ARF like GTPase 2 binding protein)
- POLR2K (RNA polymerase II, I and III subunit K)
- MED8 (mediator complex subunit 8)
- ERH (ERH mRNA splicing and mitosis factor)
- DNAAF2 (dynein axonemal assembly factor 2)
- GABPB1 (GA binding protein transcription factor subunit beta 1)
- MAGEF1 (MAGE family member F1)
- TAB3 (TGF-beta activated kinase 1 (MAP3K7) binding protein 3)
- ZNF354A (zinc finger protein 354A)
- TXN2 (thioredoxin 2)
- NDUFAF3 (NADH:ubiquinone oxidoreductase complex assembly factor 3)
- POTEI (POTE ankyrin domain family member I)
- FCHSD2 (FCH and double SH3 domains 2)
- LTO1 (LTO1 maturation factor of ABCE1)
- HLA-E (major histocompatibility complex, class I, E)
- YAP1 (Yes1 associated transcriptional regulator)
- MTFR1L (mitochondrial fission regulator 1 like)
- CD320 (CD320 molecule)
- SIVA1 (SIVA1 apoptosis inducing factor)
- BANF1 (barrier to autointegration nuclear assembly factor 1)
- SFR1 (SWI5 dependent homologous recombination repair protein 1)
- GATC (glutamyl-tRNA amidotransferase subunit C)
- CCDC57 (coiled-coil domain containing 57)
- RPLP1 (ribosomal protein lateral stalk subunit P1)
- RAD23B (RAD23 nucleotide excision repair protein B)
- POLR2J (RNA polymerase II subunit J)
- RCN2 (reticulocalbin 2)
- ABRACL (ABRA C-terminal like)
- LENG9 (leukocyte receptor cluster member 9)
- AGRN (agrin)
- MIB2 (MIB E3 ubiquitin protein ligase 2)
- IGFBP6 (insulin like growth factor binding protein 6)
- COMMD6 (COMM domain containing 6)
- UBE2C (ubiquitin conjugating enzyme E2 C)
- CD40 (CD40 molecule)
- SDC4 (syndecan 4)
- F13A1 (coagulation factor XIII A chain)
- SPC24 (SPC24 component of NDC80 kinetochore complex)
- TOMM5 (translocase of outer mitochondrial membrane 5)
- H1-6 (H1.6 linker histone, cluster member)
- FER1L5 (fer-1 like family member 5)
- DESI1 (desumoylating isopeptidase 1)
- TMEM237 (transmembrane protein 237)
- RPL27A (ribosomal protein L27a)
- COX5A (cytochrome c oxidase subunit 5A)
- RBAK (RB associated KRAB zinc finger)
- CHURC1 (churchill domain containing 1)
- CACUL1 (CDK2 associated cullin domain 1)
- LGALSL (galectin like)
- CSTF2T (cleavage stimulation factor subunit 2 tau variant)

Low expression (100):
TAFAZZIN, KMT2B, STK17A, AZGP1, NAV2, PTOV1, CLASP1, PLCL2, ELL2, RPP25, DAAM1, HRH1, SGCB, SYNE3, TRIM8, NME4, FAAP24, LPIN2, GNB5, RAC3, MT-CO1, PBX3, TMEM101, GLS, SPPL2A,
FANCL, HM13, CIC, DNAJC25, ZNF711, MBOAT2, KLHL25, AP1S2, ATG4D, ERG28, LRFN3, SERPINE1, TRIML2, BET1, EEPD1, SIGIRR, MCTP2, PSIP1, MT-ND4, IRF2, CNNM1, TNIP2, USP12, NRBF2, NHEJ1,
BSDC1, DPY30, R3HCC1L, ZSWIM8, SLC4A3, ADIPOR1, MYL9, JRKL, SLC2A3, FUNDC1, RIC1, PEX7, CENPO, ASB7, NR3C1, ZBTB5, KMT2E, SLC38A12, TOB2, PRMT2, RPL37, SNAP91, PRXL2A, ARSB, WARS2,
TRIM5, ANTXR1, SMIM12, INPP5J, CLOCK, SGCE, SEPTIN4, ZNF791, IQCJ-SCHIP1, AMPD1, SLC25A28, CLDN3, PTP4A1, COL14A1, TMEM263, SMOX, NAGLU, NR4A2, RAPGEF2, AGTPBP1, ERO1B, CRYBG3, CHPF2, KDM8, DNAJB6

Set: Cetrorelix
Link: https://pubchem.ncbi.nlm.nih.gov/compound/25074887
